# Tsc2 inactivating mutation mouse GSE40630 sample 2481

Organism: Mus musculus
Source: Enrichr library Gene Perturbations from GEO
Set type: genes differentially expressed after knockdown, knockout, mutation or overexpression of the named gene
Resource: http://www.ncbi.nlm.nih.gov/geo/

Up-regulated or higher (305):
2610005L07Rik, 9930111J21Rik2, AB124611, Adam15, Add3, Adgre1, Adgre5, Ahnak, Akna, Alb, Alox15, Alox5, Alox5ap, Anxa3, Apoa1, Apobec1, Apobec3, Apoe, Apol10a, App, Arhgef3, Arl1, Arpc1b, Asah1, Asprv1,
Atp1a3, Atp1b3, Atp2b1, B4galt5, Bank1, BC005685, Bcl2a1d, Bst1, C1qa, C1qb, C1qc, C3ar1, C4a, C5ar1, Ca3, Capg, Capzb, Cbx7, Ccl6, Ccl9, Ccr1, Cd180, Cd19, Cd300ld, Cd300ld5,
Cd33, Cd37, Cd53, Cd5l, Cd68, Cd74, Cd79b, Cd80, Ceacam1, Cfh, Cfp, Clec4a3, Clec4d, Clec4e, Cmklr1, Cmtm3, Comt, Cpa3, Crip1, Cryl1, Csf1r, Csf2ra, Csf2rb, Csf3r, Cst3,
Ctla4, Ctsa, Ctsd, Ctse, Ctsh, Ctss, Ctsz, Cxcl13, Cxcr2, Cxcr5, Cyba, Cybb, Cyp2e1, Cytip, Cyth4, Ddx5, Dhrs9, Dock2, Dok3, Dpep2, Dusp1, Dusp7, Ecm1, Ednrb, Eef1b2,
Lbp, Elovl5, Emilin2, Emp1, Emp3, Entpd1, F10, F5, Fabp7, Fcer1g, Fcgr2b, Fcgr3, Fcgr4, Fcmr, Fgfr1, Fgl2, Flnb, Fn1, Fxyd5, Gm2a, Gm5150, Gm5431, Gns, Gpi1, Grn,
Gvin-ps6, H2-Aa, H2-Ab1, H2-DMb2, H2-Eb1, H2-K1, H2-L, H2-Ob, H2-Q6, H2-Q7, H2-T25, Hexa, Hgsnat, Hspa5, Idh1, Ifitm2, Ifitm3, Igh-VX24, Igkj1, Igkv6-15, Iglc3, Igsf6, IL1F9, Il6ra, Irf5,
Itga4, Itga6, Itgam, Itgb2, Kctd12, Klf2, Klf6, Laptm4a, Lilrb4a, Lilrb4b, LOC100048884, LOC433053, Lpcat2, Lrg1, Lrp1, Lsp1, Ltbp1, Ltc4s, Ly6a, Ly6d, Ly6e, Ly86, Lyn, Lyz1, Lyz2,
Macf1, Mafb, Malat1, Man2a1, Man2b1, Marveld1, Mela, Mir223, Mmp9, Mpeg1, Ms4a1, Ms4a8a, Msn, Msr1, Msrb1, Psap, Mup2, Mup6, Mup7, Myadm, Naip1, Ncf1, Nfam1, Nfatc1, Nkg7,
Notch2, Padi4, Pbx3, Pde2a, Pdia3, Pdia4, Pgap1, Pilra, Pilrb1, Pira11, Pira2, Pirb, Pitpna, Pla2g7, Plac8, Plbd1, Pld4, Plod3, Plp2, Pltp, Plxdc2, Pou2af1, Pou2af2, Prg4, Prr5,
Ptafr, Ptgis, Ptpn22, Ptpn6, Ptprj, Pmp22, Pygl, Rab31, Rasa3, Rere, Retnla, Rassf4, Rnase6, Rpl32l, Rpl37, Rps18, Rps20, Rras, S100a10, S100a11, S100a8, Saa3, Samhd1, Sdc3, Selp,
Selplg, Septin11, Serp1, Serpina1b, Serpina1c, Serpinb10, Serpinb2, Shisa5, Sirpa, Slc11a1, Mup1, Slc2a6, Slfn1, Slpi, Smpdl3a, Snora52, Snora7a, Snord32a, Snord57, Snx2, Xdh, Sorl1, Spi1, Spib, St8sia6,
Stk10, Sult1a1, Syk, Syngr2, Tcn2, Tent5a, Tgfb2, Tgfbi, Thbs1, Timp2, Tlr13, Tlr9, Tmem176b, Tnfaip2, Tnfrsf8, Tnip3, Tpm4, Tppp3, Treml1, Trf, Tubb1, Tubb6, Tyrobp, Ubc, Unc93b1,
Vim, Vsig4, Vsir, Wfdc17, Zbtb16

Down-regulated or lower (295):
Nono, Sumo2, H4c3, Edem1, Ldlrad3, Pfn1, Aqp11, Ect2, Cd28, Lsm12, H2bc9, Knstrn, Prdx2, Rn4.5s, Cyb5a, Cd247, Cfl1, Plk1, Slc43a3, H3f5, H3c14, Ngp, H3c2, Zap70, Banf1,
R3hdm1, H2ac15, Gm12070, Gm5523, H2ac18, Ltf, Cd8a, Pcbp2, Rorc, Pclaf, Mcm5, Ranbp10, Tubb5, Gatad2b, Tfdp2, Cd3e, Mki67, Map1lc3b, Fgfr1op2, Rrm1, Tcf7, Ptp4a3, Cbl, Glcci1, Rsad2,
Glrx5, H4c2, Cks2, Cnot6, Paip2, Cox7c-ps1, Hnrnpab, Ccndbp1, H3c13, Trp53inp1, Gabarap, Carmil2, H2ac21, Depdc1b, Clec1b, Egr2, Top2a, Prep, Nfatc3, Tex52, Thy1, F930017D23Rik, Mr1, Rgs10, Gypa,
H2bc6, Ncaph, H4c16, Kpna2, Lat, Stmp1, Gm5069, Gm6981, Mcm6, Ywhae, H2ac7, Serinc5, Srsf2, Skap1, Snx15, Rtn3, Ptprcap, Mpp1, Ube2s, H4c11, Il2rg, Dynll1, Eif5a, Mmd, H2bc7,
Septin1, Slc16a5, Ear1, Shcbp1, Ppbp, Ca2, Arpp21, Ska3, Elk4, Ost4, Smc4, Ube2r2, Aurkb, Cd3g, Eif1, H2ac25, Gm6682, Rn28s1, Hmgn2, Isg20, Eif4a1, HIST1H2AP, Cd209a, Med14, Rny3,
Tuba1b, Nutf2-ps1, Lef1, Stil, Cdk2ap1, Ezh2, Irf7, Cd96, Rpl28, Myb, Fam220a, Rag1, Pcna, Cd27, H3c3, Prxl2a, Phf5a, Trbv13-2, Ccnb2, H4c14, H2az1, Tdrd5, Pabpc1, Lck, Trbv1,
Clk3, Slc9a9, Rps2, Kif15, Mir692-1, Trgv6, Ahsp, Usp25, H2bc1, Desi1, Tk1, Rag2, Tcf12, H1f1, Rrm2, Kmt5a, Rhoh, E2f8, Satb1, Itk, H2ac22, Oas3, Slc38a2, Il2ra, Hnrnpl,
Pdzk1ip1, Rasgrp1, Ptbp1, Uck2, Gclm, H4c6, Fhdc1, Ube2l6, Ube2c, H3c4, Gm5177, Ypel3, Phf2, Trat1, Slamf6, Snx3, Cdk1, Trp53i11, Atf2, Cript, Themis, Oaz1-ps, Slc25a5, Slc25a37, Umad1,
Ccna2, Pimreg, Gbp4, H1f5, Ccnd3, Lgals9, Psmb3, Mir684-1, Cdca7, Grina, Gapdh, Bcl11b, Hbb-bt, H3c8, Elob, Pip4k2a, Cat, H2bc3, Ncapd2, Fam78a, Tox, Trgv1, H2ac1, Stmn1, Kremen1,
Hbb-b1, H4c18, Tube1, Ppia, Mcm7, Creg1, Mvb12b, Fis1, H2ac23, Tle5, Trgv2, Dhrs11, Tuba1c, H2bc23, 2610318N02Rik, Trav3n-3, Ywhah, Ube2b, Knl1, Ssbp3, AI504432, Hcfc1, Mapk1ip1l, Kif23, Xpo7,
Tspo2, Cd24a, Sgo1, H2bc14, Ccnb1, Fbxl12, Rgcc, H2az2, Uba52, Scd2, Gm5471, Ssbp2, Csrp1, H2ac4, Rbm38, H4c1, Cd8b1, Ap3s1, H2ac8, Dntt, Gm10481, Ccr9, 4833439L19Rik, H4c4, Csprs,
H2ac19, H3c11, V165-D-J-C mu, Atp5if1, Trav7-4, Cd4, Sit1, Znrf1, Asf1b, H3c10, Cd164, Nt5dc2, Slc48a1, Hdac7, Ets2, LOC637260, A130014H13Rik, Psmf1, Ift20, Prr11

Study: GSE40630
